LJP006 HS578T 3H-torin-1-0.37
Homo sapiens, Enrichr library LINCS L1000 Chem Pert

Set type: genes differentially expressed after treatment with a drug or compound
Resource: https://clue.io/

Up-regulated or higher (47):
ARID5B, ATF3, ATP9A, CBLB, CCN2, CD59, CEBPD, COL5A2, DAPK1, DLC1, DUSP6, FEZ2, FOSB, FZD7, GADD45B, GAS1, GPNMB, IGF2BP3, INHBA, IRS1, IRS2, JMJD1C, KLF6, KRT15, LDLR,
LIMS1, LPAR6, LYPD1, MGP, MYC, NAV2, NOTCH2NLA, NUPR1, PDGFC, POSTN, RASGRP1, RIN2, SNHG32, SOX4, SPP1, STX1A, TFPI, TGIF1, THBS2, TRBC1, TSPAN5, ZSCAN18

Down-regulated or lower (52):
SERPINB3, BDH1, CRIP1, DDIT4, FABP6, CLCA4, SLC39A4, CAMK2N1, HK2, MTF2, FRZB, NMU, CDC25A, CHAC1, MME, CD74, NCF4, EPHX1, ENPP2, FCER1A, AQP1, ALDH3A1, PSAT1, TBC1D9B, HBB,
CASP10, DUOX2, PYCARD, PRUNE2, C1QBP, LAPTM4B, CSTA, PI3, FKBP4, PTGDS, HSPA1A, PCP4, CSF2RB, MAT2A, IL1R2, FABP5, HILPDA, S100A8, C1orf115, STMN2, PLP1, CALML4, FOLR1, OLFM4, LAMA3,
PTP4A3, CEACAM1
